# BRD-A00881124

Organism: Homo sapiens
Source: Harmonizome dataset LINCS L1000 CMAP Chemical Perturbation Consensus Signatures
Set type: small molecule perturbation
Association: gene-small molecule associations by differential expression of gene following small molecule perturbation
Measurement: gene expression by L1000 assay

Increased expression (186):
TM9SF4, ATP10A, RTP4, LGALS3BP, KCNK15, PFKM, VCAN, PLEKHF1, RSF1, IL15, CDC42EP4, PDGFRB, ABCC4, SLC12A8, SLAMF1, SKIC3, CMAHP, CDH6, RGS9, NPR2, SIX1, IL26, SLC16A5, GUCY1A2, CAVIN3,
ARAP1, CDKN2A, AMACR, VPS13B, PNOC, SPG11, BCAT2, CREB3L1, DDX60, MBOAT2, SLC44A4, C1QTNF3, HTR1F, HTRA2, TMEM212, NPR1, BBS1, PAOX, TBX6, KIF1C, DOCK2, ITPR2, CD226, RFXANK, DMAC2,
SMARCA4, SOX12, CCDC28B, RASSF9, PTGER2, HEG1, LRRK1, JCAD, SPEF1, CST1, CLNS1A, CPLANE1, MYOF, GTF2IRD1, XPC, TGM2, OAS3, REC8, TCEAL4, MUC16, FOCAD, DPP4, PPL, IFT140, TENM4,
TFCP2, FAM168A, CSTPP1, RNLS, RPAP1, SMC3, LMCD1, DOCK9, DAG1, PSMB9, MYO3A, DYRK2, SERGEF, TGIF2, DNAJC13, ATP7B, BICC1, EXOSC1, ROR1, C3orf18, RRAS2, C14orf93, ADNP, POFUT1, SERPING1,
OAS2, RPS2, ZHX3, EHBP1, SPON1, WFDC2, CDC14B, BRD3, PRMT2IP, SIK3, CEP162, ANKRD27, LAMA4, WIPF1, FLT3LG, DYNC2H1, TNFSF12, BHLHE41, MARK4, AHNAK2, COL16A1, CUEDC2, SMARCC2, ZMYM3, LXN,
APEH, VGLL3, TRIM8, PLEKHA5, ALDH3B1, GAB2, PPT2, EGFL6, SCEL, SORD, KCNA5, ITPR3, CD86, ADAMTSL3, TMCO6, TMEM94, HLA-DRB1, AKR1C3, LOXL1, HCFC1R1, METTL25B, PER3, TBL1X, PTTG1IP, USP25,
DMD, SPON2, PTCD1, FOLR1, PLXNC1, RCBTB1, XYLT2, IFI30, AKR1C2, GNAT1, DOK4, CHD3, RARRES2, TBC1D9B, TLR7, RECK, P3H1, SLC19A4P, PSG4, FMNL1, ELF3, PGLS, ANKRD26, SH3BP4, TRIP6,
EMX2, WDR91, KRT7, MALT1, UBXN1, DBP, VWA8, NDUFS8, CST2, ZNF415, RSAD1

Decreased expression (181):
MSRA, LGMN, ADAT1, ADGRA3, DEFA4, CAMP, GGA2, HAO2, SLC17A7, BPI, FBP1, PGLYRP1, KRTAP5-8, DPY19L1P1, CEACAM8, KPNA6, MIS12, BMP8A, KCNN1, BMX, DENND2D, MS4A3, SLC30A3, GRIN2C, PRG2,
TRMT2B, GPRC5D, GPD1, HSD11B2, PROZ, ARPC5L, LSG1, EPX, DERL2, ETV1, CLN8, CRABP1, AKIRIN1, DHDDS, NDUFA2, UBE2D3, ACKR5, FCGRT, SKAP2, POLR2D, INPP5J, CRYBB1, SS18L1, TSPAN13, SHTN1,
XPNPEP3, TNFSF18, RHPN1-AS1, CRYAA, ODC1, PTPRO, CACYBP, RALYL, FBXW7, CD2BP2, NTAN1, EPHA5, TCN2, CA4, GALR3, PRG3, FICD, SLC5A2, CLC, ATP6V0C, PAK6, PHEX, MAPT, ALAS1, FUS,
STAT3, AGRP, SLC22A6, ORM1, TREML2, ZER1, SLC12A3, SRSF6, ILKAP, LINC01587, FPR3, DDAH1, PADI2, CD83, LILRB5, KIAA0513, RFWD3, TACC1, CNGA1, RGS6, ELANE, SPCS3, BUB3, CACNA1H, DOC2A,
SCAMP5, HSPA4L, ASB1, SYK, RDH16, ZP2, RNF185, BSN, PPFIA2, KRT9, MPL, IPO13, KHK, DCTN5, RNASE3, NRN1, SPRING1, AQP2, PAH, FAM120C, JPH2, HAGH, HPCAL1, YRDC, STAB2,
ARSB, TPMT, ALDOB, PEG3, SLC12A2, DPF1, CITED1, CYP4A11, MPO, DNAJA4, GINS2, NTSR1, USP2, PCDHA9, PIK3R3, RANGAP1, CD5L, MAGT1, CA5A, SNCB, CRYBB2P1, PCK1, ICOSLG, RNASE1, SUB1,
RNF186, BANP, ATG4B, HOXA5, PTH1R, CCNP, GFOD2, PPFIA4, AK4, NHLH1, SPINT3, RNF41, RNASEL, MT1F, HOXA4, G3BP2, ADAP1, TAGLN3, CCDC15, TSPAN15, ALB, KRT32, INSM1, TM6SF1, BCAS2,
RASL11B, WDR45B, PNP, ASB7, IPPK, ATF6
